Set: Human brain (frontal cortex) 55 years vs 82 years GSE53890 aging:229
Species: Homo sapiens
Database: Enrichr library Aging Perturbations from GEO
Study: GSE53890
Set type: genes differentially expressed between older and younger samples
Resource: http://www.ncbi.nlm.nih.gov/geo/

Up-regulated or higher (313):
ERMN, SPOCK1, NDRG1, EFHD1, SLC14A1, IFITM3, SPP1, SLC39A12, OPALIN, GREM1, APLNR, NNT-AS1, HBA1, CAPN3, CDH19, HLA-DRB1, HHATL, KIR2DS5, GLDN, ADIPOR2, GAB2, FOLH1B, HBB, MYO6, LHPP,
PTMA, LIFR, H2AC6, LOC100286909, SHTN1, NBPF14, UGT8, RHOU, SEPTIN4, HIP1R, HCLS1, SLC31A2, ADD3, NKX2-2, HS3ST2, RASSF2, CREB5, MOBP, LAMP2, RNPC3, NBPF20, HSPA1B, SOX8, TMTC4, PCP4,
SGMS1, HBD, PLEKHH1, LOC100506395, CFL2, LOC100505971, TF, PFKFB3, ANKRD20A9P, MAL, COL4A5, SLC24A2, PLOD2, CHN2, NCAM1, MAN2A1, LRP1B, TRPS1, HSD11B1, KIF1A, CLCA4, GPR34, CERCAM, USP54, MYOT,
SMG1P3, CFH, C21orf91, SNX16, ZNF536, MOSPD2, DDR1, HAPLN2, CLDND1, PRTFDC1, HSPB1, SOX10, ENPP2, HLA-DRB5, NPY, HEATR5A, SERINC5, MALAT1, RFTN2, APOD, ST6GALNAC3, PMS2P9, TNFRSF11B, RNASE1, THEMIS,
CD74, SETP4, PLSCR4, HHIP, KIF21A, S100A12, CYP2J2, CP, TMEM144, CLDN11, PLXNB3, ISLR, GFAP, ZBED8, SECISBP2L, COL9A3, SPX, SDC4, DEFA3, DBNDD2, LINC00320, MTUS1, KIF5B, FKBP5, ZCCHC24,
CNTN2, PAIP2B, MYRF, ENPP7, CDKN1C, HLA-DPA1, HES6, CERS2, CD177, VAT1L, FAM107B, TMEM125, GAB1, REEP3, A2M, IFT88, PLXNB1, SLC12A2, ZDHHC9, NPIPB5, MID1IP1, RALGDS, ERBIN, CMTM5, TJP1,
PLPP2, EIF2S3, PWAR5, ABCA2, CLMN, WLS, FAM222A, LPAR1, HLA-DRA, NEK7, ABCA8, PVALB, ACSL1, FA2H, PDZRN4, SALL1, TIPARP, BBX, VAMP3, MAP4K4, FXYD1, GLTP, FGF1, CLIC4, KLHL32,
AMY2B, SCD, PMP2, TMEM123, TMCC3, MTURN, LBR, SGK3, LOC100506076, SGK1, AQP4, GAL3ST1, PDE8A, MGC12488, H4C3, CNP, PXK, EFS, PRDX6, ZBTB20, TP53BP2, TTYH2, C1orf198, HPR, LOC100129089,
F3, LOC100509635, POC1B, CRYBG3, AGT, HSPA2, CSRP1, ELANE, TGFBR3, CDK18, KLK6, PPBP, ASPA, PAQR8, PLP1, FGFR3, PLPP3, DOCK5, PREX1, MBP, FNBP1, PRRG1, RXFP1, RETREG1, DDIT4,
SUN2, QKI, AMER2, SLAIN1, MAG, WASHC4, FNIP1, PLLP, LOC100134445, LINC01002, WSB1, FOLH1, S100A9, TJAP1, CDR2L, TRIM22, LOC100510649, PTMAP5, DYSF, PPP1R14A, SOX2-OT, TMEM98, DAAM2, HLA-DQA1, GPR37,
GPRC5B, LYVE1, TOB2, SEMA3E, GRAMD1C, TXNIP, OMD, CSF1R, SLC47A1, CA2, CPOX, MEGF10, CLK1, ELOVL1, P2RY14, XIST, FGL2, OLIG1, PRIMA1, JAM3, LYZ, SLC44A1, ANLN, GALNT7, THBS2,
LRP4, KRT17, TMEM235, LOC100506725, PKD2, MOG, LOC285178, RDX, VEZF1, RBM4B, CAVIN2, GABRG1, PDK4, SLC1A2, CNDP1, NINJ2, ANKRD36B, TPPP3, MCTP1, LOC100510692, CFHR1, RHOBTB3, PRR18, LINC00844, FEZF2,
KIF13B, HS3ST4, SEPTIN10, SMAD5, CRYAB, PIP4K2A, CARNS1, LOC100190986, SLC5A11, SELENOP, LOC100272216, EDIL3, EVI2A

Down-regulated or lower (287):
DUSP5, LRRTM1, SLITRK5, NPM3, MPC2, PNOC, CACNG3, NFIL3, RGS4, H2BC12, EGR1, C17orf58, CNKSR2, LIAT1, C3orf80, LOC653602, ZNF184, SLITRK4, THSD7A, TDRD9, LRRC2, FGF7P3, RBP4, DLX6-AS1, DDX3Y,
PIP5K1B, LOC100996385, PRCC, C1QTNF4, FAM110C, LNX1, EIF3J-DT, ADRA2A, LRIF1, EML1, ENDOG, ADCYAP1, SCG2, OVOS2P, CARTPT, PRAG1, ACVR1C, DPP10-AS1, KIRREL3, PRPH2, C11orf87, CRH, SELE, HOMER1, NGEF,
SERTM1, PRKCI, SMYD3, TMEM183A, TNNI3K, GPX3, KYAT3, LOC100507165, ARL6, EPHX4, CNN1, PTPRN, MAL2, IER5, HTR2A, PRKCD, PTPRR, SERTAD4BP, GPR22, EID2B, LOC100290215, TMEM158, GABBR2, TESPA1, PAK6,
NRBF2, VIP, DOK6, KCNV1, PTGS2, LMO4, EIF1AY, CX3CL1, FREM3, DDN, CALB1, CTXN1, RND1, PRMT8, ADAMTS3, VXN, FNDC9, GNG3, ELMOD1, CBLN4, SLF1, CH25H, SLC1A6, CHRNA7, NPTX2,
DUSP6, LRRC73, KCNK12, TMEM200A, FHOD3, ACTR3B, VLDLR, KCNJ3, AKAP5, MAN1A1, ST8SIA5, LOC157503, CYS1, GABRB3, TTTY15, NSG2, CXCL8, NECAB2, TCERG1L, ZDHHC23, NDUFAF1, GPN2, FBLN7, ITPKA, SLC1A1,
MMADHC, BTBD3, TMEM163, CHGB, PLK2, CUX2, SOX1-OT, CA10, PRR7, LOC285074, ST6GAL2, PRRT1, GARIN5A, LRRTM4, SPATA2L, MRPS30, RRAGB, RASSF3, CA4, CXCL1, SLC60A1, UQCRFS1, BRINP2, PENK, RTN4RL1,
NOL4, ACOT4, NECAB1, ATP2B1-AS1, PLA2G15, STAT4, SSTR1, SERPINF1, MIR22HG, SCO2, CEP126, NTAN1, P2RX5, IER3, CEBPZOS, CRYBB2, CYCS, PSPH, TMEM65, RPS4Y1, KNSTRN, ARPC3, TAC3, HCCS, BDNF,
DGKB, C12orf43, DUSP14, FGF13, ST6GALNAC5, LINC01102, USP9Y, CALB2, LY86-AS1, PSMG1, BEGAIN, STYK1, GPR26, GABRG2, STBD1, CBLN2, GLCE, CTXN3, PPP4R4, VCAM1, VSTM2A, OLFM3, LOC100506019, ACKR1, EGR3,
CCNA1, NXPH1, ARG2, ZBBX, MN1, ZNF804A, HS6ST3, ARPP19, LINC01007, DLGAP3, CAMKK2, VSTM2A-OT1, HTR5A, GNAL, PCDH8, IPO5, KCNIP4, MRPS23, POMGNT2, SOWAHA, RGS7, MARCHF4, CDH12, GGCT, SST,
MALL, HPCAL1, CXCL14, EPHA4, CYP46A1, NWD2, CITED2, FGF12, NETO2, KCND2, EGR4, ASS1, CDC42EP3, LOC100506563, LOC100130705, CHRDL1, LBH, NLK, LAMB1, VGF, YJEFN3, C11orf96, LOC100505937, TMEM132D, FOXQ1,
FGF7, TAFA1, TAC1, PDE8B, RCN1, MOB1B, ZP3, LOC286052, C2orf80, TAFA2, ARPP21, NME7, KDM5D, CCL19, ZCCHC12, GPR88, GPR83, MIX23, BZW2, TMEM196, WSB2, BLOC1S6, PPP1R14C, EGR2, HAPLN4,
TTC8, LOC100287105, NEUROD1, PLPPR4, NECTIN3, CAMKV, LAMP5, MEF2C, RELN, GABRA1, RASGRF2, TCIM
